Aldh5a1 KO mouse GSE2866 sample 2712
Mus musculus, Enrichr library Gene Perturbations from GEO

Study: GSE2866
Set type: genes differentially expressed after knockdown, knockout, mutation or overexpression of the named gene
Resource: http://www.ncbi.nlm.nih.gov/geo/

Up-regulated or higher (329):
Gm9222, Nap1l2, Serpina3n, Cltc, Hpca, Asns, Septin9, Ap3b1, Mfge8, Sesn1, Tspyl4, Tpi1, Cyb561, Zwint, Ctps1, Hpcal1, Rps27a, Cox7b, Atf5, Gpm6b, Tpgs2, Ppp1r18, Snrpd2, Ormdl3, Zic1,
Rps15a, Ly6h, Slc4a4, Prnp, Rps10, Rpl13, Hap1, Apba2, Zmynd11, Tnks2, Dnaaf10, Rpl21, Hsd17b12, Ash1l, Gng5, Paip2b, Morf4l1, Rpl8, Usf2, Grcc10, Ramac, Cckbr, Immt, Dnajc8, Actr2,
Ckb, Rpl37a, Atp6v1e1, Eif3j1, Cbx4, Sorbs1, Ppp2cb, Kcnma1, B4galt2, Pvalb, Cul2, Elob, Rps19, Septin2, Thra, Atp1a1, Rnf145, Sstr4, Ybx1, Gm6570, Clk1, Bnip3, Gabarapl1, Psph, Psmg4,
Ndufa9, Arl6ip1, Aldoa, Phpt1, Psmb1, Gnai2, Ppib, Rmnd5a, Marchf7, Rraga, Rasa3, Ssx2ip, Agt, Ndufb3, Gng3, Dynlrb1, Ap1ar, Jarid2, Rps27rt, Ttr, Rps18-ps6, Rpl22l1, Rpl23a, Dync1i1, Isca1,
Ctsf, Sparcl1, Taf9-ps, Lrrc58, Tmem165, Slc30a3, Txndc16, Ndrg2, Dlg4, Psd, Gsk3a, Rnf11, Ap3d1, Gnb1, Slc25a36, Ap2m1, Nnat, Ccn3, Gm3724, Slc3a2, Rps5, Ncdn, Nop10, Rps23, Ubl5,
Lmo4, Ccndbp1, Ubb, Gpr37l1, Srrm1, Lta4h, Ppp3r1, Skp1, Rad21, Skic8, Psmb3, Hmox1, Rpl19, Ltk, Hba-a2, Dhrsx, Sf3a2, Stom, Ypel3, Nsf, Hdlbp, Ddx5, Pttg1ip, Pdhb, Hint1,
Ptk2b, Rpl3, Necap1, Rogdi, Atox1, Med27, Ap2a2, Sqstm1, Dnm1, Wdr82, Ugt1a10, Xist, Atp6v0e2, Ndufs2, Nedd4l, Lars1, Pfdn6, Basp1, Rxrb, Tprg1l, Celf4, Psma7, Dnajb6, Ctss, Pja1,
Zmym4, Rack1, Gatm, Tyrobp, U2af2, Atp5c1-ps, Atg12, Nsmf, Pfkm, Acyp1, Zfand5, Jtb, Sox2, Cd81, Serpini1, Sumo3, Cox17, C4a, Dbi, Pdha1, Rnf141, Gm15772, Ctnnd2, Serpine2, Atp2c1,
Cirbp, Ube2l3, Htra2, Atf4, Snrpb, Uba1, Astn1, Rpl18, Fyn, Krtcap2, Nupr1, Herc1, BC004004, Eif2s3x, Plk2, Slc7a5, Arl6ip5, Inpp5a, Rplp0, Actb, Plppr2, Polm, Rps27, Mef2d, Lgmn,
Rbm3, Ctsd, Stk40, Cyb5a, Efna3, Itm2c, Tff1, Plk3, Ndufv1, Syt1, Dctn3, Gapdh, Xpr1, Arfgap2, Scamp1, Pcp2, Gm11353, Amfr, Csf1r-ps, Sprr2g, Tmod3, Atraid, Ap2b1, Tnrc6a, Slc1a4,
Rragc, Gstm1, Macf1, Rpl7, Rpl10, Pgrmc1, Mfhas1, Dip2b, Rps6, Zfp36l1, Atp6v1c1, Dhrs1, Pla2g7, Fscn1, Arf3, Dpm1, 1110004F10Rik, Acot13, Rps3a1, Rpl5, Bsg, Apoe, Timm23, Gnao1, Ndufb7,
Sprr2i, Mthfd2, Gfap, Gm11847, Tmed7, Ca8, Nfe2l1, Creb3l1, Ppp6r3, Nrep, Id3, Fkbp1b, Ahcyl1, Dstn, Phxr4, Tpp1, Lrrc8a, Rab5c, Hgs, Alas1, Chmp4b, Anp32a, Cbfb, Hspe1, Gja1,
Rpl10a, Igf2bp2, Mdh2, Gad1, Cst3, Psat1, Spats2, Tcf4, Tmem230, Igf1r, Nkiras1, Pafah1b1, Rpl27a-ps4, Slc25a4, Rpl34, Gaa, Fkbp2, Uqcrb, Sat1, Cnn3, St8sia5, Ftl1-ps2, Gpi1, Hif1a, S100a6,
Cox5b, Rufy3, Ly6c1, Chrm1

Down-regulated or lower (271):
Idi1 App Npdc1 Aldoc Anapc5 Atp5f1c Fez1 Syp Ptov1 Laptm4b Cox7c Tpt1 Pcyt2 Ptma Timm13 Vamp2 Cs Dynll1 Rplp1 Higd2a Arglu1 Atp5mk Zdhhc9 H3c14 Capns1
H3f3b Scd2 Polr2m Htra1 Atp2a2 Mat2a Cd164 Atp6v0c Tyro3 Eef1a2 Azin1 Uqcr11 Mog Ddx39b Phb2 Tlcd4 Wdr6 Tsc22d1 Tubb5 Pltp Tubb4a Mal Clptm1 Eno1b Nisch
Trim28 Ndufb6 Grin2c Ina Hip1r Ywhah Atp6v0b Serinc3 Snrk Cox6a1 Eno2 Cct4 Thy1 Vmp1 Rps2 Septin5 Adgrl1 Atp6v1d Npy Rnf208 Fyttd1 Smdt1 Tubb3 Ndufa13 Ugt8a
Suclg1 Pea15a Ncbp2as2 Gap43 Ndrg4 Nefl Hba-a1 Calm1 Tef Snca Yipf4 Ccl27b Marcksl1 Coq9 Nudt4 Eef2 Erdr1x Glo1 Bzw1 Tagln3 Plp1 Taldo1 Ndrg1 Kcnk1 GM19558
Rnf13 Coro2b Vsnl1 Mrfap1 Cldn11 Rmdn3 Hbb-b2 Pus1 Lpar1 Ddr1 Mt3 Chchd10 Sqle Atp6v1b2 Puf60 2310061I04Rik Sh3gl3 Uqcrc1 Bcar1 Edf1 Lamp1 Cherp Ltbp4 Sptan1 Rbm42
Cpe Slc32a1 Nfkbia GM19286 Mag Uchl1 Fkbp8 Ppia Septin7 Pfn2 Cbln1 Dennd5a Aatk Mlf2 Gm10221 Gsn Rhou Hsp90b1 Tuba1a Eid1 Uqcrh Ptgds Itgb4 Ldhb Sparc
H3f3a Pfkl Prdx5 S100b Pptc7 Psmb6 H2ac6 Egr1 Sft2d1 Atp1a2 Fads1 Ncor2 Cox7a2 Hspa8 Rnasek Uqcrq Trp53inp2 Gabra6 Scn1b Septin4 Enpp2 Ca4 Cdk2ap1 Tradd Hmgcs1
Pkm Tubb3-ps1 Ppp3ca Hnrnpa2b1 Gamt Maged1 Pdxk Ppa1 Ppp2r2b Qdpr Pgam1 Prkaca Calm2 Tuba1b LOC674800 Arxes2 Hspa5 Papss1 Bpgm Spock2 Sst Tkt Hsp90ab1 Akr1a1 Apcdd1
Tspan9 Csnk1g2 Aco2 Hdac2 Oxct1 Plekhb2 Hnrnpdl Myadm Msmo1 Nckap1 Prdx6b Ppp2r1a Cdk16 Dynlt1a Cfl1 Mbp Hsp90aa1 Stmn1 Acot7 Rab5if Actg1 Sptbn2 Nme3 Errfi1 Psmc6
Dio2 Pcdhga10 Hsph1 Atxn7l3b Prdx6 Tmsb10 Hdgf Capzb Nutf2 Paqr7 Rhob Hk1 Cct7 Dbndd2 Rpl41 Scd1 Klf13 Tmsb4x Ca2 Snap25 Tspan7 Wbp1 Cntn1 Ubc Sgk1
Pgk1 Rap1gds1 Hopx Mobp Nudt3 Cck Eif4a2 Mtpn Nrsn1 Bbln Cplx1 Fkbp1a Inpp5j Rtn1 R3hdm1 Rap1gap Ubac1 Vps29 Ddit4 Gnas Cnih1
